Organism: Homo sapiens
Source: Enrichr library LINCS L1000 Chem Pert
Set type: genes differentially expressed after treatment with a drug or compound
Resource: https://clue.io/

Up-regulated or higher (77):
ABCA1, ACO2, ACTB, ADAM10, ADCY2, ADH5, AKT1, ANKRD12, ANP32A, AOX1, APEH, ASAP2, ASRGL1, ATP7A, AVEN, B9D2, BCLAF1, C2CD5, C5, CACNA1I, CBLL1, CCL25, CD81, CDC14A, CDHR1,
CDKN2D, CEP72, CLN3, COL8A2, CPA4, CREB1, CROCC, CYP2W1, CYP4B1, DCAF10, DCAF8, DHTKD1, DNAH9, DNAJC6, DPM3, DRD2, DYNC2LI1, EP300, ERGIC3, ERLIN1, FBXO9, FEZ2, GHR, GRID2, HEY1,
HOXB8, HSD17B11, JUN, MAIP1, NOP14-AS1, NPR2, NR2F6, OXA1L, P2RY14, PMPCA, PNLIPRP2, PPFIBP2, PPIA, PSMB5, RBM15B, RERGL, RRP8, SKIC2, SLC27A3, SNCA, ST3GAL6, ST8SIA3, STX1A, SYNGR3, TALDO1,
TANC2, YIPF1

Down-regulated or lower (45):
CCDC81, EED, ADGRE3, KCNK15, CDKN2A, CADM4, GYPA, BHMT2, CA5BP1, MSH6, CR2, IL16, CNPPD1, HOOK2, MROH9, DSG2, PIK3R3, ARL1, CD8A, AIF1, FKBP4, BBS4, CDC16, ADAP1, IRF5,
DDX19A, CD320, GUCY1A2, RANBP3, CD86, CNOT4, GP2, COPZ1, NOTCH1, EIF4EBP1, PAPPA2, ADRA1A, EIF4ENIF1, BAHD1, ANKRD36BP2, CASQ2, ACAA2, BSPRY, NAXD, AMZ2

Gene set: CPC020 VCAP 24H-BRD-K85660637-10.0
